# Cell-essential genes in OCI-AML-3

Organism: Homo sapiens
Source: BioGRID ORCS
Library: Human Improved Genome-wide Knockout CRISPR Library (CRISPRn, knockout, Cas9)
Format: Pool, negative selection
Genes scored: 18009
Analysis: MaGeCK
Hit criterion: Score.2 (FDR) < 0.2
Study: Tzelepis K (2016), PMID 27760321

Depleted genes were identified at a cutoff of FDR 20% (FDR < 0.2).

Hits (1475):
CCND3, NDUFA2, GPX4, ECSIT, RPL13, MARS2, TPI1, YRDC, IRF2BP2, ATP6V0C, H2AC14, SF3B5, UBE2M, MEPCE, ROMO1, SNU13, ARFRP1, MYC, NELFCD, ERCC2, TBL3, RPS9, PPP2CA, STK11, RPS19,
GNB1L, SCO2, GART, YARS2, PPP1R8, NOP9, CDC16, SARS2, ATP5F1A, PARS2, GAPDH, POLR2L, MDH2, PWP2, PCID2, NDUFC2, CDC27, MARS1, SNRPD3, MRPL4, H2AC18, HOXA13, LAMTOR2, TINF2, H2AC17,
EEF2, RPS6KA1, RANGAP1, GRWD1, GPN2, SYS1, PSMD11, ALG2, LRR1, CHMP2A, PSMG3, CFL1, COX18, ATP6V0D1, MFN2, MVD, MRPL21, FAU, WDR18, H3C14, PSMD2, TAF10, FNTB, POLR2F, MRPL34,
XAB2, SF1, MRPL58, PELO, TIMM13, KDM5C, MRPS21, CRLS1, SRSF2, PDE4DIP, ABT1, GTPBP8, AURKB, NLE1, RAN, COPB1, MRPS18B, BUD23, RPL8, SAE1, ARL2, SPTSSA, EFL1, POLD1, RPS8,
LSM4, FANCI, NDUFA3, UNCX, RPL15, LAS1L, ARPC4, PRIM1, EIF4A3, FPGS, GTF3C5, SUPT16H, PLK1, PUF60, TAFAZZIN, ATP5F1D, CHCHD1, NIP7, COX6B1, PSMG4, POLRMT, RPL28, COA3, GSPT1, MCM2,
RPS3, ANKLE2, NELFB, MRPL57, IMP3, NAA50, WDR43, VMA22, DNM2, DMAP1, TTC27, LIAS, HDAC3, RPLP0, H2AC12, SBDS, EEFSEC, HIRA, CDT1, SDHC, EIF1AX, IARS1, PHB2, RPL37A, EIF3A,
DNLZ, BIRC5, HNRNPL, EIF4A1, MRPL19, NUP93, POP5, CRCP, SNRNP70, PPAN, CENPM, KAT2A, TRAPPC1, NPLOC4, ARMC5, PSMC3, MRPS34, DDX28, ESPL1, EP400, CDC45, DOHH, MRPL32, PPIL2, TUBB,
ZBTB35, PPP4C, ATP6AP1, NDUFA13, DDOST, CKAP5, POLE, NDUFAF8, TUT1, PDE12, PNKP, EXOSC6, DNMT1, FOXK1, ACAD9, CPSF3, RAD51C, TUBGCP6, RPL27A, PRORP, MRPL55, PRPF38A, PSMC4, PFDN6, MRGBP,
MRPS23, MCM3AP, MCM7, NFS1, PSMB2, AARS1, WAPL, DRAP1, CDK1, PRMT5, MRPS25, CLP1, PSMA7, BRF1, ALYREF, UBE2I, TFAP4, HYPK, RPS20, MRPL41, FARSA, NUDCD3, PGM3, MRPS30, RBM14,
USP7, SEC13, CTDP1, WDR55, MED11, TUFM, NDUFB4, SNAPC4, TIMM10, DDX41, IFITM3, KIF23, RPL19, FANCD2, RRM1, ARID1A, ACTR10, MTG2, AQR, CTR9, PRPF31, UMPS, TSLIG1, PDS5B, SNUPN,
GNL3, PTPMT1, RPL10A, NDUFB10, SLC25A5, RFC5, INTS11, CTPS1, MOCS3, VCPIP1, H4C14, PPP1R11, RIMBP3B, SMC5, DHPS, NCBP2, ELL, H2BC4, BUD31, CAD, WDR77, PRPF19, CITED2, NIFK, COX6A1,
CDC20, ZNF574, NDUFB9, PRMT1, EXOSC4, H2AC6, KAT8, DHX36, MTPAP, SACM1L, DHDDS, WDR75, CPSF4, RPL36, PCYT1A, ILF3, CDCA5, KATNB1, RUNX2, TBCB, DNAJC9, SKP1, ATP5MF, SF3B3, UQCC1,
CARM1, FAAP100, AHCY, TTI1, CCT7, EEF1E1, DKC1, SRSF1, MED27, ISG20L2, SLC30A9, OGT, ZEB2, NUP188, DPAGT1, MEF2D, PRELID1, GEMIN4, RPL23, UQCRFS1, AUP1, MAX, MTFMT, CPSF1, PSMB1,
PUS1, CHD4, POLR2A, HMBS, TXNL4A, PSMB3, GAK, DDX20, NUDC, WDR74, MRPL52, SNRNP200, PTPN23, WNK1, GTF3C4, ERCC3, EIF4G1, H2BC9, MDN1, ABCB7, DDX56, AP2S1, BAP1, RBMX, ECD,
HIGD2A, CDC123, VHL, TOMM40, CLNS1A, RPUSD4, POP1, DDX42, MRM2, SLC7A6OS, MCAT, SEC61A1, H2AC15, HINFP, MED12, LIMS3, CARS1, MED24, FARS2, CIAO1, POLR2E, DCTN4, VPS16, HCFC1, COA6,
POLR1B, COPS6, PSMB4, TIMMDC1, PRR13, MAD2L2, NOP56, CDIPT, PFAS, NDUFV1, NDUFB2, HUWE1, PRELID3B, NUFIP1, VCP, RRP12, GINS2, CDK4, MCM4, CDC23, ATMIN, LONP1, RPS7, CEBPZ, WDR33,
COG3, PFDN2, PRKAA1, NDUFS7, IREB2, BTAF1, MRPL9, NHP2, PSMD6, PIK3C3, CNOT11, TWNK, HNRNPU, MRPL10, FDXR, SMARCA5, RPL18A, RPL18, ATP6V1G1, PAM16, RPS23, USP5, H2AZ1, COX5B, SYMPK,
ALAD, RPA1, CDK11A, ISCU, UTP20, DYNLRB1, RPL13A, LRPPRC, RPS12, DCTN2, BCS1L, GTF2A2, PPAT, FNTA, CCNK, C6orf136, IK, FANCA, POLR3A, RCE1, RPUSD3, DTL, CEP192, ANAPC5, PCGF1,
COQ4, TYMS, TICRR, NCAPG2, NDUFS2, GTF2IRD2B, ZFX, RTEL1, UBL5, SNAPC3, CHCHD4, RABGGTB, RPP38, DDX54, SMC1A, ARMC7, ELOB, NUP214, SEH1L, UBR4, ATP2A2, BYSL, COASY, XRCC6, EIF2S3,
VPS28, POLR2C, UBTF, RPL31, NOP58, MRPL23, NUDT21, EMC3, NDUFB7, BUB3, COQ3, UTP18, TAF6L, AARS2, MED22, AAMP, NOL8, RBBP4, BOP1, EIF2B5, RUVBL2, PDPK1, MTIF2, NDUFA9, C1QBP,
RRS1, SNRNP25, TMED10, EIF3B, PMPCA, ATR, RPL14, ZNF335, SRSF7, AMD1, PTCD3, TRMT5, INO80, TIMM29, SETDB1, NDUFA11, NOC2L, MTHFD1, ERCC6L, NOA1, QARS1, SUPV3L1, SART3, SPOUT1, PHB1,
GMPS, XRCC3, MED16, ENO1, FDX2, SUPT20H, RACK1, SNRNP35, PYURF, MRPL38, MRPS11, MRPL24, RINT1, AFG2B, CEBPA, SAMM50, OSBP, DDX49, LSM7, GATC, ARCN1, EIF3F, SMARCB1, METTL17, COPS5,
F8A3, COX11, PRPF38B, RPL27, GTPBP4, PMF1, MRPL28, POLA2, MRPL46, DHX37, EIF1AD, ERAL1, TFB2M, EIF6, FLI1, DCAF15, CCM2, SLC20A1, CDK6, THOC5, POLR2G, MED20, NAT10, DDX51, COQ2,
EIF3D, EIF1, ELP1, CSE1L, SARS1, CHERP, UPF1, TUBGCP4, SPI1, GINS4, MSTO1, PCBP1, GFI1, KIAA2013, MRPS26, ERH, RNPC3, TAF6, ATP5MG, COX20, CCAR1, SMG6, SCRT1, MRPS5, MEN1,
MRPS16, RPL5, ZFR, TBCD, XPO4, MCM5, COQ10B, GUK1, ISCA2, NOP16, SRSF3, ELAC2, PLK4, ACTL6A, KANSL3, HNRNPA1, EIF2B3, TRNT1, UXT, RGPD6, SF3A3, MDM4, UBA52, SMS, MTO1,
EFNA3, EXOSC8, SMARCD2, SLC4A7, RTCB, ADSL, TRMT112, AFG3L2, TRAPPC8, CABIN1, GEMIN7, GNL2, NOL9, NDUFAF7, NOB1, HSPA9, ZNG1A, THBS3, TTC4, CNOT3, XRN1, POLR3B, PRPF8, H2BC7, MRPL53,
TIMM44, TFAM, TSR1, TCF3, ZNF217, EXTL3, TADA2B, GEMIN8, DYNC1I2, TBC1D3F, SF3B1, MRPS12, LAMTOR4, CPSF2, IFNA1, YPEL5, UQCRC1, CDC5L, IGBP1, TRMT61A, EIF2B2, NAA15, CCDC137, NCAPG, 729574,
RACGAP1, CSNK1A1, H2AC20, PSMD3, RPAP1, CSNK2B, GARS1, KIF18B, COPA, RBM15, PHF5A, SUPT6H, TP53RK, SRCAP, H2BC3, MRPL27, SNRPB, U2SURP, LSM11, SS18L2, RPLP1, TOX4, NR2C2, PIK3CG, PDCD2,
KARS1, PSMD1, RPL4, PKMYT1, MRPL48, FASTKD4, KIF11, FDPS, GINS1, H2AC7, RPS4X, COG8, ANAPC10, TUBG1, SUGP1, AP2M1, YWHAZ, UFD1, RMP24, PSMC2, HEATR1, PDSS1, ZBTB11, SLC39A7, ATP5MF-PTCD1,
MRPL51, CBFB, CMTR1, TSR2, RPL11, TUBGCP2, NME6, DDI2, ZDHHC11, EIF3K, RABGGTA, SF3A1, H4C9, NDUFA6, VMP1, RCC1L, DDX27, RRAGA, THOC3, TRAPPC5, MNX1, MYB, SNRPD1, RAF1, OSGEP,
SF3B6, LARS1, METTL16, EIF3J, CAPZB, OIP5, DHX8, RBM22, TLK2, NXF1, SMU1, RSL1D1, RPS14, CTDNEP1, H2AC16, MRPS22, MRPS6, NSF, PYROXD1, MBD6, COG1, ITPK1, MCM3, COX4I1, POLR3K,
RBBP8, FCGR1A, EXOSC3, SLC2A5, COPS8, DDX10, GMPPB, THOC2, RPA2, MRRF, PRUNE1, PGD, H2BC6, SUPT5H, NPM1, TRRAP, MRPS14, RAD21, ANAPC4, POLR2B, COX5A, NDUFS8, ARHGAP11A, TUBD1, RPS24,
ARHGAP45, TTI2, PSMD12, RPS29, GET3, NOC4L, CYC1, DDX55, PPIL1, NOL7, TPPP, UGDH, MRPL43, ABCF1, ANAPC11, SLC52A2, DDX24, CMTR2, DDX39B, DROSHA, ANAPC1, H4C12, COX15, PAK1IP1, PABPC1,
VPS18, TTC1, MTF1, POLR2H, SRF, UBA1, LSG1, USP32, LIG1, ARGLU1, NOTCH2NLA, PRC1, BRF2, HELZ, MRPL44, KPNA2, ATP6V0B, USP10, NDUFAB1, VARS1, MTG1, ZPR1, SPC24, KANSL2, MNT,
CYCS, NRAS, MRPL14, IPO11, LARS2, TRIAP1, PGK1, UTP11, DIMT1, TELO2, TRUB2, DR1, GFER, NDUFA8, KRAS, TEN1, HAUS7, ATP2B1, ABCE1, NAA10, DDX18, H2BC11, ERCC4, RAB1B, TXNL4B,
MED18, MAD2L1, TRNAU1AP, LTO1, THAP11, WDR3, CDS2, NDUFB1, WARS1, XRCC2, ZNHIT3, SGO1, POLR2I, ZRSR2, SRP54, PTPA, PRPF40A, TTF1, TPR, EIF5A, MRPL11, GABPB1, CCT3, INTS8, NCAPH,
SP1, WDR26, TUBA1B, MRPL17, BMS1, NMD3, SRSF10, SNRPA1, NDUFAF3, RNF20, TEFM, HSPD1, MAT2A, TACO1, GATAD2B, RMND1, RPP21, RING1, NKAP, GATB, ATP6V1A, CTC1, MED9, TOMM22, TONSL,
CENPT, CCNB1, WDR1, SNRPA, UROD, PISD, DGKD, MED17, LIN37, HOXA10, MED28, FTSJ3, DLD, MVK, KRR1, SEC63, OXA1L, POLR1C, H2BC8, PSMD8, SETD1A, CERS2, ADAT3, RPIA, MFAP1,
MTERF4, RBM17, CDC7, TOP2A, CLUH, GTF3C2, MCM6, NDUFB3, EBNA1BP2, GPKOW, TFRC, HJURP, SPCS3, GET4, PREB, NUP155, POP4, MTOR, BANF1, LIG3, AKIRIN2, SRSF11, AGPAT3, TAF5L, SDE2,
EPC1, NAA25, SSRP1, RRP1, RFWD3, CCNA2, NEDD8, NELFA, RPS15, SNRPF, MRPL49, PABPN1, ALG13, SMG5, POLR1E, NSA2, PSMA4, DBR1, PSMG2, NOL6, CRNKL1, CDK9, DYNC1H1, NRBP1, PNPT1,
DHX15, DOLK, RAD51B, TOP3A, COPS3, EMC7, CMPK1, IRF8, DMAC1, EIF3G, EIF3I, SMC4, DHODH, SF3B4, PTPN7, INTS3, MRPL47, FIS1, NVL, DDX21, ZNHIT1, LYRM4, PDCD7, STRAP, BPTF,
GTF3C1, GCLC, GTF2H3, SNAP23, RPS2, RNF168, HOXA11, ACTR3C, KIN, MRTO4, WDR25, WDR82, MIOS, POLR3H, INTS6, KIF4A, TFPT, SMC3, YKT6, FECH, ZNHIT2, COXFA4, GGPS1, DHX33, H3C13,
VARS2, UBAP2L, TNP2, YJU2, PDCD11, UBE2L3, TFB1M, GPHRB, TRAPPC2L, HS6ST1, NDUFA1, ELP5, YJU2B, RNF40, MKLN1, DDX46, PSMA6, RANBP3, LUC7L3, RHOBTB2, EXOC8, DPH2, H3C15, CCT5, TEX10,
RNF8, NGRN, BANP, CDC73, SFPQ, EPRS1, CHAF1A, CXXC1, GTPBP3, NOM1, TSR3, MRPL37, RNPS1, OPA1, U2AF2, LCE1F, MLLT6, NUBP1, CD1E, COPG1, RPL35, FCGR1BP, DGCR8, CDIN1, SRP9,
WDR7, POLG2, GTF2E2, POLR1F, FDX1, MED4, PLRG1, RPL30, USP36, PGS1, RPL35A, SNAPC2, YEATS4, FBXO7, PPA2, PRPF6, CDC42, FBL, GRSF1, PTAR1, TUBA1C, COPS4, UTP15, OGDH, MRPS35,
ESS2, MT1E, ZNF407, RPS11, TANGO6, CCDC86, TSC2, CREBBP, WEE1, POM121C, COG6, NDUFB11, AIRIM, PRRC2A, POLR3C, RRP9, SFSWAP, RPL6, RBM25, NCAPH2, ANAPC2, SUPT4H1, HYOU1, NCAPD3, BRD4,
SAP18, HARS1, SLC31A1, EIF2B4, HAUS1, COX8A, SF3B2, ZWINT, ELP6, SRSF6, MED14, CHTF8, PCBP2, MTBP, ZC3H10, NHLRC2, RPA3, TRIM49D1, NFRKB, PPP1R2, DDX5, BCL2L2-PABPN1, REST, PCF11, KRTAP5-6,
TUBGCP3, BAZ1B, H3C4, MYBBP1A, RAD51D, MRPS18A, PPCS, SPC25, PPP2R5E, ATXN7L3, CPOX, PEX1, CENATAC, USP34, NDUFB5, RBM42, ATP1B3, NDUFAF5, HTATSF1, NDC1, MED30, PFDN5, TPT1, CIAO2B, MRM3,
PFN1, HSF1, MRPS28, H2AC11, RPLP2, ATP5F1B, MRPL39, VPS72, SNRPD2, MCL1, RPS13, NSUN2, COA8, ATP6V1E1, RPN2, RRP7A, TERT, UBAP1, UQCRC2, DTYMK, MAK16, XRN2, RNF113A, DCTN3, ARIH1,
GIGYF2, AURKAIP1, SLC25A3, PREX1, BCAS2, SNRNP40, CCT8, MIPEP, UBQLN4, BOD1L1, NARS1, FANCF, ACTB, RAB10, COX7A2, PPM1D, NOP2, PTBP1, MCMBP, SMARCA4, MTA2, RELA, RHEB, NUBP2, CNOT1,
DELE1, FASTKD5, WDR59, ALG14, RANBP1, HGS, INTS5, PSMD13, FNBP4, RAD9A, POLD2, HNRNPK, CTCF, USP39, HEATR5B, EXOSC2, ORC6, EDC4, ALG1, JTB, PPP4R3A, FDFT1, NUTF2, CSDE1, VPS39,
LPCAT1, YBEY, TGFBRAP1, PGAM1, ENY2, AATF, YWHAE, SPATC1L, NRDE2, YTHDF2, DHX9, WDR24, PRCC, SHOC2, DOT1L, MED21, LCMT1, ZNHIT6, H2BC5, DARS2, SBNO1, KANSL1, DNM3, LDLR, GNG5,
TOE1, PPRC1, KPNB1, PIK3R5, PPP1R10, WBP1, WARS2, RRM2, RNMT, RAP1B, SKA2, CARS2, IMP4, GINS3, RAB35, LETM1, CFAP298, EIF4E2, RPS6, PRPF3, GNB2, FANCL, PAEP, WDR70, SGF29,
MRPL45, PSMB6, EIF2S1, TADA3, UQCC3, PAF1, DDX3X, IMPDH2, CNIH1, NUS1, THG1L, NANS, SIK3, BMI1, WDR36, SRBD1, MAF1, RPL3, SNF8, NDUFS5, CENPC, RBM39, SKIC8, CDAN1, PPP2R1A,
MDM2, RFC4, PIGC, COA7, HNRNPH1, VEZT, MICU1, RAMAC, PALS2, KEAP1, COX17, MRPS27, KRT33A, CCT4, NUP85, LCE2A, MBNL1, ATRIP, MRPL15, RFC2, WDHD1, ILF2, ZMYND8, RHOA, PTPN11,
PSMD4, NSL1, WDR48, NDUFS1, DEXI, STRADA, TRIR, PRKAB1, EIF3H, MED25, PPIL4, POLD3, SF3A2, PM20D1, ING3, VMA21, DPH3, CIAPIN1, KDSR, NUCLEOLIN, ZFP36L2, NUP133, NDOR1, ATP6V0A2, PSMA3,
MRPL40, RBM5, PFKFB4, RMP64, UTP4, SKA3, DNAJC17, DDX47, PCNA, PHIP, TM2D2, TSC22D4, LY6E, UNC50, VMA12, ASPHD2, TRAPPC3, PGGT1B, UBE2D3, GABPA, IPO7, SLC35B1, KRTAP10-9, CFLAR, NAA20,
PDSS2, ZMAT2, EIF3CL, DAXX, MED23, PDHB, SRRM1, TIMM23, RANBP2, POP7, SLIRP, CFC1B, SNAPC5, USP37, EIF4E, RHOG, ATP5PO, PAQR4, EIF5, GLRX3, NASP, FBXO5, MAEA, DPH1, FASN,
LSM10, RPS16, VPS8, MRPS18C, ACTR2, RPS5, VIRMA, MLST8, DENND11, COPB2, ATP6AP2, EIF2B1, THOC6, MYH4, DDTL, IARS2, ELOF1, TIGD5, TXN, ZNF787, POMP, GPHRA, RAE1, MSL1, ATIC

Cells: OCI-AML-3 (Acute Myeloid Leukemia Cell Line)
Setup: Timecourse, 25 Days
Phenotype: cell proliferation
